Organism: Homo sapiens
Source: Enrichr library HDSigDB Human 2021
Set type: gene signatures collected for Huntington's disease research
Resource: https://www.hdinhd.org/

Genes (51):
- NRXN2 (neurexin 2)
- RBM14-RBM4 (RBM14-RBM4 readthrough)
- CDK5RAP1 (CDK5RAP1 mitochondrial tRNA methylthiotransferase)
- KANK1 (KN motif and ankyrin repeat domains 1)
- PLEC (plectin)
- PXN (paxillin)
- CHMP4C (charged multivesicular body protein 4C)
- HDAC4 (histone deacetylase 4)
- HS6ST3 (heparan sulfate 6-O-sulfotransferase 3)
- CENPT (centromere protein T)
- KLHL29 (kelch like family member 29)
- SEMA7A (semaphorin 7A (JohnMiltonHagen blood group))
- NOL9 (nucleolar protein 9)
- TTC19 (tetratricopeptide repeat domain 19)
- FMNL1 (formin like 1)
- ADGRL1 (adhesion G protein-coupled receptor L1)
- SPTAN1 (spectrin alpha, non-erythrocytic 1)
- MAPK8IP2 (mitogen-activated protein kinase 8 interacting protein 2)
- EXPH5 (exophilin 5)
- RNF113A (ring finger protein 113A)
- SLC39A14 (solute carrier family 39 member 14)
- SORBS2 (sorbin and SH3 domain containing 2)
- PLD3 (phospholipase D family member 3)
- ASB6 (ankyrin repeat and SOCS box containing 6)
- SPTBN2 (spectrin beta, non-erythrocytic 2)
- SART3 (spliceosome associated factor 3, U4/U6 recycling protein)
- TXNDC11 (thioredoxin domain containing 11)
- ZNF780A (zinc finger protein 780A)
- ZDHHC14 (zDHHC palmitoyltransferase 14)
- KLF11 (KLF transcription factor 11)
- CAMTA2 (calmodulin binding transcription activator 2)
- ZBTB47 (zinc finger and BTB domain containing 47)
- LRFN4 (leucine rich repeat and fibronectin type III domain containing 4)
- ACOT9 (acyl-CoA thioesterase 9)
- PRIM2 (DNA primase subunit 2)
- CNDP2 (carnosine dipeptidase 2)
- RBM14 (RNA binding motif protein 14)
- GART (phosphoribosylglycinamide formyltransferase, phosphoribosylglycinamide synthetase, phosphoribosylaminoimidazole synthetase)
- ZNF655 (zinc finger protein 655)
- SLC35A2 (solute carrier family 35 member A2)
- PHF13 (PHD finger protein 13)
- THOP1 (thimet oligopeptidase 1)
- DNAAF5 (dynein axonemal assembly factor 5)
- UFSP1 (UFM1 specific peptidase 1)
- SREBF2 (sterol regulatory element binding transcription factor 2)
- CFLAR (CASP8 and FADD like apoptosis regulator)
- KCNH1 (potassium voltage-gated channel subfamily H member 1)
- SLC27A4 (solute carrier family 27 member 4)
- FEN1 (flap structure-specific endonuclease 1)
- RNF26 (ring finger protein 26)
- CNR1 (cannabinoid receptor 1)

Gene set: Genes Down-Regulated In iSPNs Of 3 Mon HdhQ111 Vs HdhQ20 PMID32681824
Study: PMID:32681824
